Gene list: PSMG1
Organism: Homo sapiens
Source: Enrichr library LINCS L1000 CRISPR KO Consensus Sigs
Set type: genes differentially expressed after knockdown, knockout, mutation or overexpression of the named gene
Resource: https://maayanlab.cloud/sigcom-lincs/#/Download

Up-regulated or higher (248):
CHST7, COL6A3, GULP1, SPON2, HS2ST1, TGFBR3, INHBB, TIMP4, EDRF1, ASPH, GPC3, BGN, BTG3, SSPN, ARID4B, GNAI1, GPR137B, ADIPOQ, TUBB2B, COL3A1, EPB41L3, STK10, PPIF, KRT7, SNAI2,
CIDEC, MAGEA3, PRKD1, ZBTB18, SMARCA1, LOX, HBD, KRT19, QPCT, DCT, S100A10, TACSTD2, CXCL8, SLC19A2, NDN, BEX3, MMP11, APOH, PIR, MSX1, GNAS, COCH, PMEL, STEAP1, PLPP3,
SOCS2, HEY1, CTSE, GRB14, MAGEA6, MAPK6, IGFBP5, ACSL1, MAGEA1, FABP4, NTS, FGG, FXYD2, ARPP19, NPY1R, LY6D, TSPYL5, PDE10A, CYP17A1, SH3BGRL3, RRAGD, AMDHD2, THBS2, GATA2, FMO2,
TUBB2A, KLF2, GJA1, CLGN, PON3, HS3ST1, CHAC1, NIT1, EMP1, MXRA5, EIF2AK3, SULT1C2, GATM, PRAME, ASPA, AKR1C1, TSPAN13, EPHX3, CHI3L2, SRPX, CD7, ARL6IP1, HPGD, OLFML2B, CD44,
MAL, TBX3, PCOLCE2, AADAC, GCNT3, SLC6A8, ADGRG6, DPP4, CYP11A1, ABCA8, LRRC15, RUFY3, PLAAT3, RBP4, TCEAL9, ROBO1, PLIN2, COL11A1, PPP1R16B, PSCA, MID1, DBN1, ACTA2, GPX7, VLDLR,
GPNMB, TNFAIP6, EEF1A2, PLXNC1, FSTL1, CXCL12, CXCL14, CLTB, THBS4, MUC5AC, NKX3-1, ASPN, IRS1, ADM, MAGEA12, TCN1, CTSK, MT1X, AEBP1, GREM1, KRT15, LAMP5, G0S2, PTX3, PPARG,
FN1, MARCKSL1, FRZB, FBLN2, COL5A2, LSP1, CYP1B1, DGKA, HMOX1, TF, PTK2, FGF13, CILP, AOX1, RBM3, ANXA10, GSTA1, ANK2, CDKN2C, MAGEA4, GABRP, LUM, TFF1, COL6A2, FGB,
CCN3, HOXC6, GPC1, LTF, LYZ, CLINT1, SPHK1, FABP5, TMSB15A, MOXD1, VCAM1, LCK, FMO1, SFRP4, COL16A1, APOB, PDGFC, LOXL1, DCLK1, TFF2, CD36, F5, POSTN, LIMD2, TMEM204,
ADH1B, ID1, TFPI, CCNG2, ATP6V0C, TFPI2, PLEKHA5, LRRC8B, IRF4, PKIA, COL10A1, FGA, SLC47A1, S100P, PDGFRL, ARMCX6, MTCL1, HMGN3, SGCE, NID1, GNG11, SERPINB5, CRISP3, TM4SF4, TUBB6,
GTF2B, MSMB, MICA, COL1A2, NID2, EPS8, COMP, SPINK5, CD40, WTAP, IL1R1, CYB5A, MFAP5, TAX1BP3, GCH1, ECM2, KRT13, MAPKAPK2, EDNRB, CXCL5, PLS3, FCMR, IL6ST

Down-regulated or lower (241):
ACAT1, ACE2, ADORA2B, AIF1, AK1, ALDH1A3, ALOX5AP, AMACR, ANXA3, ANXA4, AOC1, AQP8, AREG, ASH2L, ASRGL1, ATP10B, ATP2C2, AUTS2, BIK, BRWD1, C1QA, C1QB, C3AR1, CASP1, CCNB2,
CCND2, CD14, CD163, CD93, CDC42EP3, CDH17, CDHR1, CDK14, CDX1, CDX2, CEBPA, CEMIP, CERS6, CFAP298, CFTR, CLDN3, CLIC5, CLIP3, CRELD2, CTSS, CX3CR1, CXCL1, CYBB, DEFB1, DES,
DHRS3, DNPH1, DOP1B, DPEP1, DPM3, DYNLRB1, EDEM3, EFNB2, EGR1, EHF, EIF2AK2, EPHB2, ERBB4, EREG, ESRP1, ETHE1, ETS2, EXOC5, FABP1, FAR2, FCER1G, FCGR2A, FERMT1, FEZ1, FILIP1L,
FIS1, FOLR1, FXYD3, FXYD6, GART, GAS6, GATA6, GGH, GNA13, GNAQ, GPA33, GPSM2, GRB7, GTF2I, HACD3, HAT1, HDAC9, HIPK3, HMGCS2, HMGN1, IFI30, IFIH1, IFIT1, IFITM1, IFITM2,
IFT57, IFT74, IL1A, IRS2, ISG15, ITGB2, ITGB3, ITGB4, KCTD12, KHDRBS3, KIF20A, KLK10, KLK8, KRCC1, KRT18, KRT20, KRT23, LAMP3, LAPTM5, LEFTY1, LGALS4, LGR5, LMAN1, LRIG1, LRP4,
LSM5, LST1, LYPD1, MAP3K2, MAP7, MAST2, MECOM, MEIS1, MELK, METRN, METTL5, MEX3D, MKI67, MLEC, MRPL39, MRPS33, MS4A4A, MS4A6A, MSLN, MSRB2, MYB, NBPF10, NCBP1, NDUFB2, NEFH,
NFE2L3, NOX1, NRCAM, NRXN3, OLFM4, OPHN1, PADI2, PDHX, PDIA3, PIGP, PITX2, PKP2, PLCB3, PLCB4, PRDX4, PRUNE2, PSMG1, PSTPIP2, PTBP3, PTPN3, PTPRO, RAMP1, RCAN1, RESF1, RIMBP2,
RNASE1, RNASE6, RNF43, RNPS1, RPIA, RPP38, RTN2, RUBCNL, S100A9, SATB2, SCGB1D2, SCGB2A1, SCYL2, SH3YL1, SIK1, SLA, SLC12A2, SLC15A2, SLC1A1, SLC1A3, SLC26A2, SLC26A3, SLC27A3, SLC3A1, SLC5A6,
SOD1, SOSTDC1, SPAG1, ST6GAL1, ST6GALNAC2, ST6GALNAC5, STEAP3, STOML2, SULF1, SVIL, SYBU, SYNGR3, TARP, TCAF1, TDO2, TFF3, TGM2, TLR4, TMPRSS2, TNNT1, TNS3, TRIM37, TSC22D1, TSPAN8, TTC3,
TYROBP, U2AF1, UGT2B15, UGT2B17, USP16, VAV3, VPS26C, VSIG4, VSNL1, XAF1, XBP1, XK, YWHAH, ZBED2, ZFP36L2, ZNF395
